MYO3A
Homo sapiens, Harmonizome dataset LINCS L1000 CMAP CRISPR Knockout Consensus Signatures

myosin IIIA. The protein encoded by this gene belongs to the myosin superfamily. Myosins are actin-dependent motor proteins and are categorized into conventional myosins (class II) and unconventional myosins (classes I and III through XV) based on their variable C-terminal cargo-binding domains. Class III myosins, such as this one, have a kinase domain N-terminal to the conserved N-terminal motor domains and are expressed in photoreceptors. The protein encoded by this gene plays an important role in hearing in humans. Three different recessive, loss of function mutations in the encoded protein have been shown to cause nonsyndromic progressive hearing loss. Expression of this gene is highly restricted, with the strongest expression in retina and cochlea. [provided by RefSeq, Jul 2008] (NCBI Entrez Gene Database, 53904)

Link: https://ncbi.nlm.nih.gov/gene/53904
Set type: gene perturbation
Association: gene-gene associations by differential expression of gene A following perturbation of gene B
Measurement: gene expression by L1000 assay

Increased expression (250):
CLEC2B, SERPING1, CXCL8, LSM5, CD14, CD163, MAFB, KCTD12, F13A1, WFDC2, SLPI, S100A10, TCIM, CFB, XIC, CEACAM6, PLAAT4, CXCL1, DEFB1, MMP7, PMP22, SLC1A3, VSIG4, S100A9, MECOM,
HSPA6, MAP4K4, DDIT3, LCN2, CNR1, MTUS1, HOXB7, COL15A1, GBP2, TPBG, NMU, CHI3L1, TRIB3, SOX9, AGR2, EGR1, RESF1, NIBAN1, CCL2, SLC25A13, BIK, S100A8, FYB1, NNMT, HERPUD1,
SLC39A8, HACD3, FRS2, GABRE, SERPINA3, CTDSP2, C3AR1, PI3, MRPS30, S100A2, RBMS1, C1QB, ZW10, EMP1, BTG2, VAMP8, CD3D, ATAD2, KIF23, EML4, PMAIP1, MARCHF6, CFI, DYRK2, MGAT4A,
SCARB2, THBD, GGCX, C1QA, NDC1, UTP14A, CP, SLC12A2, NNT, TACSTD2, EFNA1, TSC22D1, ATF3, FCER1G, MT1M, BAG3, TENT5A, RUNX1, EVI2A, CD93, ALOX5AP, PCSK6, ZHX2, DHRS2, HSPA1A,
HOXB6, CD55, MOCOS, CEBPG, SFTPB, TRPS1, ST6GAL1, NBPF10, CCL20, MYC, MED21, SLC19A2, GAB2, PRKAA1, KIF20A, MS4A6A, TCN1, STK17A, RGS10, LEF1, H2BC9, CDC42, TSLIG2, HCP5, CPD,
HHEX, IL6ST, H2AC8, PARP2, C4BPB, MCL1, C3, SVIL, TMPRSS4, TENT4A, IFI44, SHOX2, AFF4, FASTKD3, CLDN1, OSBPL11, PBK, H2BC12, IL1R2, VWF, ANKRD10, RREB1, ETS1, FZD7, MIS12,
ACKR3, MAN2A1, ACLY, CCT5, RGCC, GAL, MS4A4A, ESYT1, KIF2A, FCGR2A, SAMHD1, DCK, USP3, KBTBD2, NPC1, KLK10, CASP4, METTL17, SAMSN1, ZC3HAV1, NOP10, ODAM, SLC30A1, CDA, ARID5B,
TGM2, SC5D, SYNM, MYO1B, PPP2R5A, FAM117A, DLAT, CSF1R, ZNF200, ASNS, AQP3, PRDX2, DUSP6, RBM5, FNDC3A, TGFBR2, IL6, UGT2B28, HOXC6, CAB39, SPINK1, FOSB, RCHY1, KIF14, SEPTIN8,
PDZK1IP1, PPT1, GPR37, CHN1, USP6NL, MARCHF7, MEX3D, SPRY1, PLCB1, STAM, GPD2, AFG2B, RGS16, ELF1, ARHGEF3, SMC1A, KMT5A, MED1, TYROBP, KDM6A, COMMD3, TNFAIP3, RAD23B, MICA, CCL14,
MAPK1, GALNT3, PNP, EDN3, PHF10, GIMAP6, BST2, BCL11B, EPCAM, GPR88, ABCB4, PTPRG, BPNT2, PELI2, SLA, ITK, SLC7A11, TMEM248, CDK2, CASK, FZD3, WSB1, ABHD3, AGO2, HLA-DMB

Decreased expression (250):
EIF1AY, MME, TCTA, DLK1, MSMB, KDM5D, RPS4Y1, CEP15, SEMA3C, CLIC3, PCNA, SRPX, NEBL, ISYNA1, BASP1, SRC, GSTT1, IGFBP6, CXCL12, ATP8B1, UCHL1, PBX1, SPARC, ACTA2, TPM2,
BLNK, SLC1A1, SNCA, DDX3Y, FBN2, NPIPB3, PTN, ECM1, GPX1, SDC1, FMO1, SIRT3, FXYD6, LGALS1, ZMIZ1, PIP5K1B, HILPDA, PGLS, SCNN1A, IGFBP3, GSDME, NOTCH1, VDAC1, SPRED2, APOD,
IGLL1, COL4A3, AKR1B10, SCGB1A1, LARS1, SFRP1, SELENOP, TBX3, MYBPC1, PUF60, SHC1, COG7, VEGFA, GSTP1, SERPINE2, PLPP3, TUBB4B, PLIN3, KIAA0930, UROS, HBD, ALDH2, ENPP1, AMH, BPHL,
HNRNPA3, SEMA5A, CTBP2, ALCAM, TRIP10, CD320, ID4, NR2F6, FAM3C, TSLIG3A, LAMB1, MED22, GLB1L2, ZNF160, BAX, MYBL1, WFS1, PRKCZ, NTS, GJA1, BSCL2, ARMCX1, SLC15A2, CUTA, PAPSS2,
LSM4, RNH1, MAGED1, GSTA4, TECR, XYLT1, PLXNB2, SEPTIN10, APOBEC3G, SPOCK1, PIN1, AKR7A3, ACADVL, THY1, SERPINB9, IFT27, FBXW12, AHCY, BAMBI, ACTA1, DIPK1A, FDXR, CAPNS1, P3H2, GPNMB,
AP3S1, RFTN1, FASN, SH3BGRL, COPE, AP2M1, CAV1, ADGRG2, GAMT, PLD3, PRUNE2, HPGD, NPDC1, USP9Y, CDC42EP3, METRN, FSCN1, MYL6B, LDB2, DPEP1, ABHD2, ORAI3, MEF2C, CDKN1B, SLC6A8,
AOX1, OXTR, CDK14, ACOT7, SLC17A3, RAB3B, TSPO, TCF4, HACL2, CAPG, EAF2, LOXL1, BSG, ALDH5A1, COL4A6, CREB3L1, IMPDH2, GUCY2C, CYP1B1, TP53I3, ENPP2, PLAGL1, MICAL1, SYT1, GRB7,
GPX4, PRPF4, HSDL2, HAUS2, CDC20, NQO2, MEG3, RHOC, GDF3, CLIP2, SMS, TUBB2A, EPHB3, UGDH, KL, KRT5, MFF, AMZ2, HMG20B, POLR2I, DCXR, ADA, PWP1, VSNL1, CCK,
RNPS1, MXRA7, TUBB3, CDH1, MYL1, ABCA5, VPREB1, LDOC1, P4HB, LMNB2, SKIC8, DSE, PYGB, TAGLN, PEBP1, HOPX, PGAM1, IRAG2, TIPRL, PGAP4, TCF7L1, TNIP1, DHCR7, FHL1, MUC5AC,
EPS8L2, SCGB2A1, CCDC85B, IPO13, HNRNPL, COX16, COL6A3, RBBP8, CAPN3, MZB1, G6PC3, PSG5, CHST7, DNTT, NANOG, TMX4, PSMD13, SLC25A6, OCRL, TSPAN4, RNF128, IL10RB, TCEAL2, RECK, SH2B2
